Organism: Homo sapiens
Source: KEA3, kinase perturbations GEO library
Content: genes that change after a single kinase is perturbed (GEO study)

Genes (280):
TRMT5, FASN, MT1E, SEC61G, PRICKLE4, BMP4, PPA1, AURKB, SAC3D1, RPSA, CCN1, MRPS24, THBS1, RPL5, CLEC2D, SMS, RAB32, LSM2, MRPL17, CDH5, EXOG, C1QBP, APLN, RPN1, EIF1,
HMGN1, AXL, PRICKLE1, RANGAP1, BCL2L1, TFDP1, PIN1, TMEM147, VWF, IGFBP7, CMC2, TPI1, COMMD7, TXNRD2, MGP, YBX3, PTTG1, EZR, HNRNPD, CKAP4, NUDC, RPL30, PCBP2, MGARP, ZMAT3,
RPS27, BGN, IRAK1, TMED3, MTHFD1L, MYH9, MCM7, RPL4, SNRPG, MARCHF4, LOX, NUP62, POC1A, GINS2, CCNA2, MCUB, CKS2, CDC45, DNAJC9, AURKA, CYC1, SRM, SLIRP, RPL27, EEF1A1,
CAV1, MAT2A, TUBB4B, ATP5MC1, RPL15, DAZAP2, TXNRD1, EEF1B2, PAXX, PIGY, MT2A, RRM1, IFITM2, LONP1, SERPINE1, ARPC1A, ATP6V0E2, ICAM2, COPZ1, CKS1B, UQCC2, ANP32B, SLC25A5, CDCA8, EFEMP1,
TKT, DPYSL3, LMNB2, TMBIM4, VDAC3, RRAS, FDFT1, TK1, COL8A1, HINT1, PPP1CC, SRRT, ACTG1, SPC24, SNRPF, CS, SPOCK1, DUSP23, DNMT1, JMJD8, RPS3, CNN3, LYPD1, RPL13AP3, PFKP,
TUBA1C, RAB5IF, RPL35A, COL5A1, SLC25A3, CENPB, DUSP3, MRPL14, NOP53, MYL6B, PTTG3P, MORF4L2, CDC20, RPL27A, BCYRN1, SAPCD2, SAE1, KRT7, KPNB1, EDN1, TUBA1B, CLDN11, PRC1, CDK4, NDUFAF2,
PTPN1, ANXA5, CALM3, ARL2BP, CISD1, SCD, CCL2, RPL19, PRNP, NPM3, MCM3, CEP19, UROD, C1QTNF5, REXO2, TPM1, GINS3, KIFC1, FTL, MYDGF, CCNF, ADCY3, ERAP2, SRGN, BASP1,
TYMS, SUMO3, FKBP11, EIF4H, FAM43A, S100A16, TUBB, TAGLN, MALSU1, UHRF1, TAGLN2, NQO1, RPL35, DHCR7, ILF2, TRIP13, CDC25B, H2AZ1, CCT2, CDCA5, SNRNP25, P4HB, ADSL, EMG1, TMSB4X,
KHDRBS1, RPL31, EMP3, HSPB1, DNAJC8, CCNB2, CCNI, JTB, PRCP, DDX39A, PTBP1, CCN2, MFNG, PRMT1, ATIC, EBNA1BP2, PCBP1, PHGDH, STRA13, MT1A, ACO1, TOMM40, TXNDC5, GSTP1, ACKR3,
POLE3, TBCA, VDAC1, RPS19, RPL8, PTPRF, DYNLL1, LDHA, NPC2, RPS15, RBM14, FEN1, STOML2, PARP1, SRSF2, RPS5, RCC2, UBE2C, ACTB, GNPDA1, MCM6, PIMREG, KIF20A, CSRP1, AARS1,
FBL, MYL12B, NT5DC2, IMPDH2, DERA, SF3B5, DKK1, SIVA1, APEX1, GTF3A, H4C3, XPNPEP3, SHMT2, PA2G4, PSMB2, IMP4, FAM171A1, HSPA8, PPP1R14B, JUND, ODC1, CDH2, NUP85, LYL1, PAICS,
PUF60, POLE4, ATP5PO, TIMM10, SGK1

Set: RAF1 ACTIVEMUTANT HUMAN GSE42964 SAMPLE 1981
